(S)-Crizotinib_NCI-H23
Homo sapiens, Harmonizome dataset Tahoe Therapeutics Tahoe 100M Perturbation Atlas

(S)-Crizotinib perturbation in NCI-H23 cell line (Tahoe Therapeutics)

Set type: drug perturbation
Association: gene-drug perturbation associations by differential expression of gene following drug perturbation
Measurement: gene expression by RNA-seq

Increased expression (100):
TXNRD1, AKAP12, RTN4, SCD, KPNA4, YWHAZ, HSPD1, SRGAP1, GAPDH, SREBF2, RUSC2, RPS6, TMEM41B, KPNB1, MSN, SLC2A3, NAMPT, HMGCS1, YES1, TBK1, RAB6A, STAT1, TMEM165, CAPZA1, RPLP0,
WDR43, ANXA5, NUP58, ERRFI1, BBX, CCNL1, MMP12, JMJD1C, EGR1, ARID2, ADAM17, SNX9, PAICS, ZNF292, ARF4, CRIM1, KLF7, NCKAP1, FDPS, LATS2, RASAL2, EIF1, PPP3R1, SPPL3, CDCP1,
TPI1, RICTOR, GOLGA4, FAM13A, TAGLN2, ANKRD12, SPRED2, KDM6A, XPO1, MT2A, GARS1, PHLDA1, TNPO3, CTTNBP2NL, PABPC1, PPP2R5E, RPL35A, GATAD2B, CDYL, IMMT, MED13L, HSP90AA1, RNF38, ZFAND3, LPIN1,
ADAM9, IGF2, SLC38A1, ANKRD28, THOC1, PPM1L, RLIM, RPS27, ACSL3, KMT2E, ATXN2, PLS3, INSIG1, RAI1, KMT5B, ETNK1, HSD17B12, SIN3A, GLO1, LUC7L2, TMEM39A, CENPF, WSB1, FTH1, SENP6

Decreased expression (100):
- ITPR2 (inositol 1,4,5-trisphosphate receptor type 2)
- HSP90AB1 (heat shock protein 90 alpha family class B member 1)
- UBC (ubiquitin C)
- IMMP2L (inner mitochondrial membrane peptidase subunit 2)
- MCL1 (MCL1 apoptosis regulator, BCL2 family member)
- HNRNPA2B1 (heterogeneous nuclear ribonucleoprotein A2/B1)
- AGAP1 (ArfGAP with GTPase domain, ankyrin repeat and PH domain 1)
- HSP90B1 (heat shock protein 90 beta family member 1)
- YBX3 (Y-box binding protein 3)
- RPS27A (ribosomal protein S27a)
- AEBP2 (AE binding protein 2)
- MTHFD1L (methylenetetrahydrofolate dehydrogenase (NADP+ dependent) 1 like)
- SHANK2 (SH3 and multiple ankyrin repeat domains 2)
- RIMS2 (regulating synaptic membrane exocytosis 2)
- TMSB10 (thymosin beta 10)
- PRELID2 (PRELI domain containing 2)
- ACTG1 (actin gamma 1)
- CANX (calnexin)
- AHNAK (AHNAK nucleoprotein)
- ERC1 (ELKS/RAB6-interacting/CAST family member 1)
- INTS6 (integrator complex subunit 6)
- PDE10A (phosphodiesterase 10A)
- HSPA5 (heat shock protein family A (Hsp70) member 5)
- AFF3 (ALF transcription elongation factor 3)
- EIF4A1 (eukaryotic translation initiation factor 4A1)
- NAP1L1 (nucleosome assembly protein 1 like 1)
- PTMA (prothymosin alpha)
- RAD51B (RAD51 paralog B)
- PRH1 (proline rich protein HaeIII subfamily 1)
- WWOX (WW domain containing oxidoreductase)
- ZCCHC7 (zinc finger CCHC-type containing 7)
- TAS2R14 (taste 2 receptor member 14)
- PRKDC (protein kinase, DNA-activated, catalytic subunit)
- ATXN1 (ataxin 1)
- EEF2 (eukaryotic translation elongation factor 2)
- EXOC4 (exocyst complex component 4)
- IGF1R (insulin like growth factor 1 receptor)
- WNT2B (Wnt family member 2B)
- KDM4B (lysine demethylase 4B)
- SYNE2 (spectrin repeat containing nuclear envelope protein 2)
- CSGALNACT1 (chondroitin sulfate N-acetylgalactosaminyltransferase 1)
- THSD4 (thrombospondin type 1 domain containing 4)
- PDLIM5 (PDZ and LIM domain 5)
- DDX5 (DEAD-box helicase 5)
- RYR3 (ryanodine receptor 3)
- USP34 (ubiquitin specific peptidase 34)
- STYK1 (STY kinase 1)
- RERE (arginine-glutamic acid dipeptide repeats)
- PTPRN2 (protein tyrosine phosphatase receptor type N2)
- EIF4G3 (eukaryotic translation initiation factor 4 gamma 3)
- PDIA4 (protein disulfide isomerase family A member 4)
- PRKCE (protein kinase C epsilon)
- NCOA7 (nuclear receptor coactivator 7)
- MDGA2 (MAM domain containing glycosylphosphatidylinositol anchor 2)
- ATP1B3 (ATPase Na+/K+ transporting subunit beta 3)
- CDK12 (cyclin dependent kinase 12)
- EML4 (EMAP like 4)
- ENO1 (enolase 1)
- PITPNC1 (phosphatidylinositol transfer protein cytoplasmic 1)
- HMGA2 (high mobility group AT-hook 2)
- TRIP12 (thyroid hormone receptor interactor 12)
- FUS (FUS DNA/RNA binding protein)
- DNAJC5 (DnaJ heat shock protein family (Hsp40) member C5)
- FMNL2 (formin like 2)
- VCP (valosin containing protein)
- SPIDR (scaffold protein involved in DNA repair)
- ZNF638 (zinc finger protein 638)
- DOCK5 (dedicator of cytokinesis 5)
- TANC2 (tetratricopeptide repeat, ankyrin repeat and coiled-coil containing 2)
- RNF213 (ring finger protein 213)
- NASP (nuclear autoantigenic sperm protein)
- HDAC4 (histone deacetylase 4)
- NEK10 (NIMA related kinase 10)
- CTTN (cortactin)
- RPS3 (ribosomal protein S3)
- SMYD3 (SET and MYND domain containing 3)
- TRMT11 (tRNA methyltransferase 11)
- UBAP2L (ubiquitin associated protein 2 like)
- DIAPH2 (diaphanous related formin 2)
- GNB1 (G protein subunit beta 1)
- SPDYA (speedy/RINGO cell cycle regulator family member A)
- HNRNPC (heterogeneous nuclear ribonucleoprotein C)
- YWHAE (tyrosine 3-monooxygenase/tryptophan 5-monooxygenase activation protein epsilon)
- UBR5 (ubiquitin protein ligase E3 component n-recognin 5)
- DOCK1 (dedicator of cytokinesis 1)
- RRM2 (ribonucleotide reductase regulatory subunit M2)
- MAP4 (microtubule associated protein 4)
- DNAH14 (dynein axonemal heavy chain 14)
- BLTP2 (bridge-like lipid transfer protein family member 2)
- NF1 (neurofibromin 1)
- LRPPRC (leucine rich pentatricopeptide repeat containing)
- YWHAB (tyrosine 3-monooxygenase/tryptophan 5-monooxygenase activation protein beta)
- RBM39 (RNA binding motif protein 39)
- ASH1L (ASH1 like histone lysine methyltransferase)
- LARP4B (La ribonucleoprotein 4B)
- WWTR1 (WW domain containing transcription regulator 1)
- MBD5 (methyl-CpG binding domain protein 5)
- XRCC5 (X-ray repair cross complementing 5)
- TBC1D22A (TBC1 domain family member 22A)
- ATP11A (ATPase phospholipid transporting 11A)
